Organism: Homo sapiens
Source: Harmonizome dataset Tahoe Therapeutics Tahoe 100M Perturbation Atlas
Set type: drug perturbation
Association: gene-drug perturbation associations by differential expression of gene following drug perturbation
Measurement: gene expression by RNA-seq

Increased expression (100):
NDRG1, DSCAM, ITGA2, FN1, LAMB3, NR3C1, HSP90AA1, MDM2, KMT2C, AKAP13, HSP90B1, LAMC2, SRRM2, KRT17, SPAG9, ATP2C2, SEMA3C, ITGB1, CCNL1, P4HB, ERO1A, ERRFI1, PABPC1, TTC3, NAMPT,
PTPN12, BHLHE40, GSK3B, KDM6A, HOOK2, USP34, TRA2A, SSBP2, IRS2, BACE2, UGCG, AKAP9, GBE1, FHIP1A, NPEPPS, MARCHF6, IGF1R, ATOSA, LRBA, NPM1, IGFBP3, ZNF207, HELZ, USP3, FOXO3,
ERC2, ANKRD28, MATR3, FRMD5, HSPA8, FNIP1, ANKRD17, TSC22D2, B4GALT5, UBE2D3, LCORL, SMCHD1, ACSL3, NCOR1, PIAS1, NPTN, RBM39, PLAUR, CPEB2, UBE2H, RUNX1, RHEB, ARHGAP26, RTN4, RNF149,
EVI5, RAD21, STT3B, UBA6, DIAPH1, LHFPL6, APBB2, KLF6, JMJD1C, GRB10, SREBF2, ITPRID2, RREB1, ADAM9, NCKAP1, RAD51B, MEMO1, WNK1, PARD3, RNF216, WDR43, HDLBP, MAST4, ZNF292, TAF1D

Decreased expression (100):
PTMA, TMSB10, EGFR, VIM, GAPDH, PITPNC1, HLA-B, LMO7, PGK1, C6orf132, FTL, IGF2, RPL19, TPT1, YWHAZ, SLC38A2, ASAP1, PSD3, RPS8, LRRFIP1, AGAP1, MSI2, WSB1, SCD, CD55,
TRIO, NUP98, RPL7A, EXT1, RPS3, MUC13, RPS21, RBM25, RPL35A, RPS6KA3, RPS25, PAFAH1B1, TPX2, EFNA5, MED13L, RPLP1, RPS11, PRELID2, METTL15, LDHA, SMYD3, KDM4B, CSTB, TSC22D1, AUTS2,
CRADD, ATP8B1, MAP7, SDK1, GNPDA1, PMEPA1, RBM15, RPL26, SCLT1, CDC42BPA, PKP4, IFI6, TMEM263, THSD4, NALF1, LRCH3, WWOX, FAT1, SLC25A51, KHDRBS1, S100A10, NSRP1, HMGB1, RPL38, RIGI,
ANKRD10, AK1, ASTN2, IER3, RPL11, FHIT, RPS13, LASP1, NCOR2, DNM2, NSD2, DENND1A, TNIK, CDK5RAP2, BIRC6, WDR70, IMMP2L, RPS17, RSRC1, RPLP2, BPTF, CASK, BCAS3, EIF2AK2, RPL15

Gene set: Benztropine (mesylate)_NCI-H2122
Benztropine (mesylate) perturbation in NCI-H2122 cell line (Tahoe Therapeutics)
